Dyphylline-3855 mg/kg in CMC-Rat-Heart-5d
Rattus norvegicus, Enrichr library DrugMatrix

Set type: genes differentially expressed in rat or human cells and tissues after a compound
Resource: https://ntp.niehs.nih.gov/drugmatrix/

Up-regulated or higher (289):
Obscn Vps25 Folr1 Nfe2l2 Cd63 Tln2 Vegfa LOC685548 Ybx1 Ewsr1 Fat1 Adamts1 Cox5a Cav1 Lix1l Hspb8 Tmod1 Acadvl Phlda1 Egr1 Vamp4 Akap17a Slc4a1ap Dnajc15 Nisch
Sulf2 Babam2 Hspa5 Clta Ola1 Gmpr Nid2 Cpt1b Polr2f Csnk1d Ldhal1 Lrpprc Vdac2 Uqcrh Fhl1 Rpl6 Dync1li2 Derl1 Atf3 Eln Acot13 Fam120a Atp5f1a Ran Rps17
Hnrnpm Katnbl1 Ddx50 Txnip Dennd2b Mif Amfr Ppfibp1 Ifrd1 RT1-DMb Psmb4 Flna Dlat Rps6 Tsc22d1 Smim7 Rpl32 P4hb Chpt1 Alas1 Eif2s2 Trak1 Timm10 Pxdn Sparcl1
Prps1 Cox7b Loxl1 Retreg1 Chordc1 Bola3 Klc1 Ets1 Pts Atp5mf Rrp7a Hadhb Slc38a2 Sparc Tagln2 Slain2 Glrx3 Mgp Arhgap21 Mtss1 Nptxr Ppp1cb Ndufs6 Stk10 Ccng1
Xirp1 Cryab Hdip1 Stmn1 Tpm2 Csrp1 Tpm4 Ndufb7 Fam162a Tnfsf12 Ckm Atp1b1 Krcc1 Spop Eif5b-ps1 Rcan2 Mmp14 Coa5 Lcp1 Atp5mc1 Suclg1 Btg2 Calm2 Ptpn11 Enc1
Rpl29 Furin Nexn Atp5po Coq3 Hdac5 Pde4dip Sdhd Cops2 Pecr Lypla1 Cycs Lhfpl6 Col4a5 Ehd1 Sdcbp Rps7-ps20 Cep85 Son Rpl35a Cx3cl1 Irf2bpl Glod5 C17h6orf62-ps1 Dyrk2
Pcolce Ltap1 Apoo Etfb Lmod2 Tgoln2 Mavs Lamb1 Bpnt1 Egln1 Ttc7b Fmc1 Cdv3l1 Nomo1 Ankrd13c Txlnb Ccn3 Anxa1 Ndufb10 C1qbp Tcp1 Lgals3 Gsta2 Lum Nnt
Acta2 Ubqln4 Ndufv2 Rsl1d1 Nme2 Crat Tacr1 Jade1 Gclm Sik1 Mrfap1 Lamp1 Cxcl9 Tagln Bri3 Zfp36l2 Junb Gask1b Cyb5b Thbs4 Ugp2 Ccn2 Rps3a Shmt2 Klhl41
Pmpca Plec Rangrf Mfn1 Pdp1 Slc29a1 Serpini2 Nedd4 Uba3 Dusp3 Map2k5 Kcna2 Eif3h Postn Slc25a3 Itgb1 Dek Fos Bag3 Itga7 Tln1 Baat Chchd3 Hp1bp3 Abhd8
Klf4 Myh9 Cct2 Tmed2 Luc7l2 Rab11fip5 Abi1 Ptcd3 Wipf1 Gbe1 Pdcd6ip Qki Plaat3 Anpep Hmgb1 Ndufs2 Rpl23 Nlgn2 Zfp638 Pcca Myh11 Tpm1 Abra Lyz2 Bzw2
Dstn Jun Ddc Rps19 Pitpnb Hspe1 RGD1561181 Lsp1 Gja1 Wdr13 Brox Plcg1 Fhl2 Pdk2 Dsp Man1c1 Ifngr1 Col6a1 Fabp4 Ccdc80 Slc2a8 Depp1 Os9 Pgk1 Mrps5
Asic3 Hnrnpk Ccl2 Rbis Trak2 Mybpc3 Cnn3 Ghdc Vim Rnpep LOC366772 Rpsa Spcs3 Rab6a

Down-regulated or lower (311):
Nrep, Ube2z, Mrps7, Ezr, Mrps25, Kank1, Kgd4, S100a16, Cdc42, Urod, Ciapin1, Zbtb7a, Selenof, Grpel1, Idh3a, Mfge8, Tmem256, Cops9, Pnrc2, Hrc, Esd, Psma4, Slc25a20, Coq7, RT1-Da,
Cox14, Rab11a, Psma6, Hcfc1r1, Gadd45a, Rps10, Fitm1, Tst, Pccb, Fbxo9, Msrb1, Pyroxd2, Copb2, Fundc1, Kdelr1, Cox7a2l, Popdc1, Zeb1, Cox10, Efnb3, Grn, Prkag1, Kansl2, Myl3, Pdk1,
Rps8, Dynll1, Cox19, Mrps30, Tpd52l1, Psmc4, Cops6, Ppif, Ube2b, Cavin3, Psmb7, Araf, Ubxn6, Alas2, Pmvk, Pkig, Spink8, Rhot1, Ptp4a3, Ramp2, Actn2, Tfrc, Iqsec2, Me1, C20h6orf136,
Ctsf, Cdk19, Akr1b1, Atp5mc2, Dock9, Gstp1, Ppp1r14c, Sf3b2, Mgat3, Dennd5a, Sln, Mrps24, Cisd1, Nap1l4, Rock2, C10h17orf58, Rhoc, Scn7a, Eif4ebp1, Hhatl, Adi1, Psmc1, Pkp2, Mypn, Rnf114,
Mpnd, Clic2, Slc16a1, Sirt5, Cox6a2, Dcn, Napa, Gars1, Dctn5, Rnf10, Hmga2, Maf1, Sorbs2, Hk1, Pacsin3, Immt, Bmal1, Atp5f1d, Dhrs7c, Calm3, Ndufa3, Tle5, Ptgr2, Csde1, Eif2s1,
Macrod1, Rexo4, Casq1, Hspb6, Tubb4b, Maged2, Uqcc2, Itm2c, Gnpat, Retsat, Pip5k1c, Rps11, Psmd4, Acaa2, Clu, Cd74, Mrps33, Psmc2, Igfbp5, Adora3, Itgb1bp2, Selenop, Csrp3, Mrpl42, Col2a1,
Pmp22, Ndufs7, Ndufb8, Acadl, Guk1, Ccdc141, Psma1, Tnni3, Fth1, Bckdhb, Dram2, Plpp3, Pgam1, Mlip, Anp32e, Penk, Hopx, Mrpl28, Clns1a, Lamtor1, Lage3, Clpx, Ltbp4, Chst10, Ibsp,
Lamtor2, Plekhf1, Bsg, Ldha, Tbca, Hip1r, Puf60, Mmp2, Htra3, RGD1564906, Ak3, Psme1, Atp5mc3, Idh3g, Hadh, Prdx2, Arf5, Pdlim4, Ankmy2, Oxa1l, St3gal6, Pnpla2, Cidea, Lrrfip2, Cyp4b1,
Lias, Vps29, Mrps9, Akr1a1, Txndc15, Tmem147, Phospho1, Tsen34, Sub1, Decr1, Tspan3, Acat1, Pole4, Ldb3, Rpl10, Ndufb5, Jup, Rtl8a, Rab3a, Habp4, Atp6v1c1, Arid2, Cuta, Rraga, Ndufa10l1,
Pabir1, Serf2, Psmd3, Eif2b4, Pgap6, Inpp5a, Abhd18, Btf3, Acsl1, Id3, Mrps14, Hspb3, G0s2, Tpt1, Bckdk, Pcmtd2, Smad5, Mfn2, Tsc22d4, S100a1, Agrn, Tmem38a, Sert1, Naxe, Cbr4,
Tmem126a, Marchf6, Gpx3, Micos10, Lamtor4, Mrpl17, Mrpl43, Ppp2ca, Efr3a, Usp5, Selenow, Psmd13, Palm2akap2, Mkln1, Cdkn1a, Atp5pb, Hand1, Mrps12, Pkdcc, Mrps23, Rpl39, Hbs1l, Adprs, Btbd1, Ttc1,
Src, Mrpl16, Timm21, Cdc5l, Gda, Lynx1, Kmt2b, Hprt1, Wbp2, Rack1, Snw1, Ywhah, Pcsk6, Kcnt1, Ybx3, Baiap2, Timp4, Npc2, Pdlim3, Neurl2, Rbms2, Mrpl9, Eef1b2, Doc2g, Tns1,
Sh3bgr, Ctbp1, C18h18orf32, Ppp3ca, Ndufb11, Isg20l1, Mylk3, Tspan12, Ypel3, Acta1, Mbd3
